# Trifluridine_NCI-H596

Organism: Homo sapiens
Source: Harmonizome dataset Tahoe Therapeutics Tahoe 100M Perturbation Atlas
Set type: drug perturbation
Association: gene-drug perturbation associations by differential expression of gene following drug perturbation
Measurement: gene expression by RNA-seq

Trifluridine perturbation in NCI-H596 cell line (Tahoe Therapeutics)

Increased expression (100):
JMJD1C, MT2A, HSP90AA1, PGK1, HSP90AB1, NKD1, ROBO1, ADAMTS6, GPC6, SERPINE2, AFF4, SCD, CSNK1A1, RPL26, SPARC, PSD3, RPS12, ENO1, PDE4D, FMN1, FMNL2, PKM, NALF1, TPT1, FTH1,
ATP2B1, EXT1, AOPEP, BACE2, SMC5, STAT1, RPS3, VIM, MON2, FTL, RPL18, TAX1BP1, PRKCE, SBF2, ITGB1, RPL37A, CTNNB1, ZBTB20, BMPR2, SMYD3, NLGN1, RB1CC1, FRMD4A, UBE2R2, MYCBP2,
HSPA5, RAPGEF2, PPP1R12A, RERE, RPS25, FNDC3A, PTPN12, ROBO2, IMMP2L, B2M, RPS6, MATR3, ABL2, TRIP12, RAB7A, USP34, IGF2, PDIA3, HNRNPA2B1, PTPRM, ERBIN, PTPRJ, ACTG1, RPLP2, TXNRD1,
GOLGB1, SMURF1, PITPNC1, PIBF1, H3-3B, FRYL, CDH11, PLOD2, PDE10A, EZR, HUWE1, GNB1, ARRDC3, MTHFD1L, RPL27A, ZFAND3, RPL31, CD55, NFAT5, MBOAT2, PTMA, ZNF292, SOX5, SPAG9, RPLP1

Decreased expression (100):
- GAPDH (glyceraldehyde-3-phosphate dehydrogenase)
- NDRG1 (N-myc downstream regulated 1)
- EGFR (epidermal growth factor receptor)
- GPRC5A (G protein-coupled receptor class C group 5 member A)
- MYOF (myoferlin)
- SERPINE1 (serpin family E member 1)
- PABPC1 (poly(A) binding protein cytoplasmic 1)
- MACF1 (microtubule actin crosslinking factor 1)
- FN1 (fibronectin 1)
- MYO1E (myosin IE)
- YAP1 (Yes1 associated transcriptional regulator)
- HMGA2 (high mobility group AT-hook 2)
- ERC2 (ELKS/RAB6-interacting/CAST family member 2)
- PRKCA (protein kinase C alpha)
- SLTM (SAFB like transcription modulator)
- NAMPT (nicotinamide phosphoribosyltransferase)
- FHIT (fragile histidine triad diadenosine triphosphatase)
- ARHGAP26 (Rho GTPase activating protein 26)
- EFNA5 (ephrin A5)
- ALCAM (activated leukocyte cell adhesion molecule)
- CANX (calnexin)
- TRIO (trio Rho guanine nucleotide exchange factor)
- TM9SF3 (transmembrane 9 superfamily member 3)
- CD44 (CD44 molecule (IN blood group))
- AGAP1 (ArfGAP with GTPase domain, ankyrin repeat and PH domain 1)
- HDAC9 (histone deacetylase 9)
- MYO6 (myosin VI)
- TMSB10 (thymosin beta 10)
- PLCB1 (phospholipase C beta 1)
- DCBLD2 (discoidin, CUB and LCCL domain containing 2)
- EIF1 (eukaryotic translation initiation factor 1)
- PARD3 (par-3 family cell polarity regulator)
- CXCL8 (C-X-C motif chemokine ligand 8)
- ASCC3 (activating signal cointegrator 1 complex subunit 3)
- SND1 (staphylococcal nuclease and tudor domain containing 1)
- RPS13 (ribosomal protein S13)
- RAD51B (RAD51 paralog B)
- CUL3 (cullin 3)
- CHD9 (chromodomain helicase DNA binding protein 9)
- RUNX1 (RUNX family transcription factor 1)
- LAMA4 (laminin subunit alpha 4)
- TPM4 (tropomyosin 4)
- P4HA1 (prolyl 4-hydroxylase subunit alpha 1)
- IGF2BP2 (insulin like growth factor 2 mRNA binding protein 2)
- FLNB (filamin B)
- MAP4 (microtubule associated protein 4)
- EPS8 (EGFR pathway substrate 8, signaling adaptor)
- TNRC6B (trinucleotide repeat containing adaptor 6B)
- GBE1 (1,4-alpha-glucan branching enzyme 1)
- MCL1 (MCL1 apoptosis regulator, BCL2 family member)
- MAP4K4 (mitogen-activated protein kinase kinase kinase kinase 4)
- PIAS1 (protein inhibitor of activated STAT 1)
- PRELID2 (PRELI domain containing 2)
- PICALM (phosphatidylinositol binding clathrin assembly protein)
- RABGEF1 (RAB guanine nucleotide exchange factor 1)
- TTC3 (tetratricopeptide repeat domain 3)
- GLS2 (glutaminase 2)
- KTN1 (kinectin 1)
- PDE8A (phosphodiesterase 8A)
- EGR1 (early growth response 1)
- BIRC6 (baculoviral IAP repeat containing 6)
- RPL37 (ribosomal protein L37)
- YWHAZ (tyrosine 3-monooxygenase/tryptophan 5-monooxygenase activation protein zeta)
- LRRFIP1 (LRR binding FLII interacting protein 1)
- RPS19 (ribosomal protein S19)
- HSP90B1 (heat shock protein 90 beta family member 1)
- RPS8 (ribosomal protein S8)
- FNIP1 (folliculin interacting protein 1)
- ASPH (aspartate beta-hydroxylase)
- DST (dystonin)
- MYO10 (myosin X)
- INHBA (inhibin subunit beta A)
- RSF1 (remodeling and spacing factor 1)
- ARID2 (AT-rich interaction domain 2)
- FBXO11 (F-box protein 11)
- P4HB (prolyl 4-hydroxylase subunit beta)
- SAMD4A (sterile alpha motif domain containing 4A)
- LMO7 (LIM domain 7)
- BBX (BBX high mobility group box domain containing)
- LIMCH1 (LIM and calponin homology domains 1)
- KMT2C (lysine methyltransferase 2C)
- RBPJ (recombination signal binding protein for immunoglobulin kappa J region)
- SLC25A37 (solute carrier family 25 member 37)
- ANKRD12 (ankyrin repeat domain 12)
- SLIT2 (slit guidance ligand 2)
- PARP14 (poly(ADP-ribose) polymerase family member 14)
- MAML3 (mastermind like transcriptional coactivator 3)
- COPA (coat protein complex I subunit alpha)
- RTN4 (reticulon 4)
- YBX3 (Y-box binding protein 3)
- TBC1D22A (TBC1 domain family member 22A)
- PDLIM5 (PDZ and LIM domain 5)
- ADNP (activity dependent neuroprotector homeobox)
- SEC31A (SEC31 homolog A, COPII component)
- GOLGA4 (golgin A4)
- LPP (LIM domain containing preferred translocation partner in lipoma)
- HLA-B (major histocompatibility complex, class I, B)
- PTPRN2 (protein tyrosine phosphatase receptor type N2)
- MMAB (metabolism of cobalamin associated B)
- LDHA (lactate dehydrogenase A)
